Altretamine_A-427
Homo sapiens, Harmonizome dataset Tahoe Therapeutics Tahoe 100M Perturbation Atlas

Altretamine perturbation in A-427 cell line (Tahoe Therapeutics)

Set type: drug perturbation
Association: gene-drug perturbation associations by differential expression of gene following drug perturbation
Measurement: gene expression by RNA-seq

Increased expression (100):
- HSP90AB1 (heat shock protein 90 alpha family class B member 1)
- MMP12 (matrix metallopeptidase 12)
- CCNL1 (cyclin L1)
- PCBP2 (poly(rC) binding protein 2)
- ITGB1 (integrin subunit beta 1)
- JMJD1C (jumonji domain containing 1C)
- YAP1 (Yes1 associated transcriptional regulator)
- TPM3 (tropomyosin 3)
- VMP1 (vacuole membrane protein 1)
- SERPINB2 (serpin family B member 2)
- IMMP2L (inner mitochondrial membrane peptidase subunit 2)
- PDGFC (platelet derived growth factor C)
- ERRFI1 (ERBB receptor feedback inhibitor 1)
- MED13L (mediator complex subunit 13L)
- BCHE (butyrylcholinesterase)
- XPO1 (exportin 1)
- NUP58 (nucleoporin 58)
- HIVEP2 (HIVEP zinc finger 2)
- NHSL1 (NHS like 1)
- ASPH (aspartate beta-hydroxylase)
- NECTIN3 (nectin cell adhesion molecule 3)
- PUM2 (pumilio RNA binding family member 2)
- CDK17 (cyclin dependent kinase 17)
- TAS2R14 (taste 2 receptor member 14)
- MGAT4C (MGAT4 family member C)
- UBA6 (ubiquitin like modifier activating enzyme 6)
- EPHA6 (EPH receptor A6)
- LRRTM4 (leucine rich repeat transmembrane neuronal 4)
- NDUFV2 (NADH:ubiquinone oxidoreductase core subunit V2)
- YEATS2 (YEATS domain containing 2)
- ERO1A (endoplasmic reticulum oxidoreductase 1 alpha)
- PHLDA1 (pleckstrin homology like domain family A member 1)
- FNIP1 (folliculin interacting protein 1)
- TBK1 (TANK binding kinase 1)
- DIP2B (DIP2 acetate--CoA ligase B (putative))
- ERC1 (ELKS/RAB6-interacting/CAST family member 1)
- TBC1D5 (TBC1 domain family member 5)
- RRM2 (ribonucleotide reductase regulatory subunit M2)
- USP34 (ubiquitin specific peptidase 34)
- WDR43 (WD repeat domain 43)
- ANXA1 (annexin A1)
- KLHL24 (kelch like family member 24)
- NBAS (NBAS subunit of NRZ tethering complex)
- USP14 (ubiquitin specific peptidase 14)
- PHC3 (polyhomeotic homolog 3)
- EIF4B (eukaryotic translation initiation factor 4B)
- BABAM2 (BRISC and BRCA1 A complex member 2)
- KDM6A (lysine demethylase 6A)
- SPATS2 (spermatogenesis associated serine rich 2)
- GASK1B (golgi associated kinase 1B)
- HSPA9 (heat shock protein family A (Hsp70) member 9)
- DYNC1H1 (dynein cytoplasmic 1 heavy chain 1)
- RAB6A (RAB6A, member RAS oncogene family)
- ZNF292 (zinc finger protein 292)
- EEF2 (eukaryotic translation elongation factor 2)
- LPP (LIM domain containing preferred translocation partner in lipoma)
- NEBL (nebulette)
- CLTC (clathrin heavy chain)
- MACF1 (microtubule actin crosslinking factor 1)
- PRR16 (proline rich 16)
- TFG (trafficking from ER to golgi regulator)
- PTK2 (protein tyrosine kinase 2)
- CLDND1 (claudin domain containing 1)
- KPNA4 (karyopherin subunit alpha 4)
- RPL3 (ribosomal protein L3)
- MEMO1 (mediator of cell motility 1)
- ROBO2 (roundabout guidance receptor 2)
- HNRNPA3 (heterogeneous nuclear ribonucleoprotein A3)
- ARRDC3 (arrestin domain containing 3)
- RSF1 (remodeling and spacing factor 1)
- FHIT (fragile histidine triad diadenosine triphosphatase)
- FUBP1 (far upstream element binding protein 1)
- PRELID2 (PRELI domain containing 2)
- MYH9 (myosin heavy chain 9)
- SESN2 (sestrin 2)
- KCNQ5 (potassium voltage-gated channel subfamily Q member 5)
- HUWE1 (HECT, UBA and WWE domain containing E3 ubiquitin protein ligase 1)
- MTAP (methylthioadenosine phosphorylase)
- DSPP (dentin sialophosphoprotein)
- CEP192 (centrosomal protein 192)
- KDM4C (lysine demethylase 4C)
- ADAM9 (ADAM metallopeptidase domain 9)
- ANKRD36 (ankyrin repeat domain 36)
- TRA2B (transformer 2 beta homolog)
- NEK7 (NIMA related kinase 7)
- PABPC1 (poly(A) binding protein cytoplasmic 1)
- RCOR1 (REST corepressor 1)
- HSPA4 (heat shock protein family A (Hsp70) member 4)
- WDPCP (WD repeat containing planar cell polarity effector)
- PSME4 (proteasome activator subunit 4)
- PLEKHA5 (pleckstrin homology domain containing A5)
- PNN (pinin, desmosome associated protein)
- ZMYM2 (zinc finger MYM-type containing 2)
- MTCL1 (microtubule crosslinking factor 1)
- KMT2E (lysine methyltransferase 2E (inactive))
- PCM1 (pericentriolar material 1)
- ATP2A2 (ATPase sarcoplasmic/endoplasmic reticulum Ca2+ transporting 2)
- P4HB (prolyl 4-hydroxylase subunit beta)
- HNRNPH3 (heterogeneous nuclear ribonucleoprotein H3)
- IPO7 (importin 7)

Decreased expression (100):
- VIM (vimentin)
- GAPDH (glyceraldehyde-3-phosphate dehydrogenase)
- TMSB10 (thymosin beta 10)
- AREG (amphiregulin)
- FTL (ferritin light chain)
- MYL12B (myosin light chain 12B)
- PTMA (prothymosin alpha)
- RPL35A (ribosomal protein L35a)
- HSP90AA1 (heat shock protein 90 alpha family class A member 1)
- RPLP1 (ribosomal protein lateral stalk subunit P1)
- RPL23 (ribosomal protein L23)
- RPS8 (ribosomal protein S8)
- PCDH7 (protocadherin 7)
- RPL19 (ribosomal protein L19)
- CUBN (cubilin)
- CELF2 (CUGBP Elav-like family member 2)
- EIF1 (eukaryotic translation initiation factor 1)
- CNRIP1 (cannabinoid receptor interacting protein 1)
- BIRC3 (baculoviral IAP repeat containing 3)
- RPS3 (ribosomal protein S3)
- SCD (stearoyl-CoA desaturase)
- TPT1 (tumor protein, translationally-controlled 1)
- RPS6 (ribosomal protein S6)
- RPS27A (ribosomal protein S27a)
- RPL26 (ribosomal protein L26)
- RPL34 (ribosomal protein L34)
- RPS19 (ribosomal protein S19)
- AHNAK (AHNAK nucleoprotein)
- CCND1 (cyclin D1)
- RPL12 (ribosomal protein L12)
- HSPA5 (heat shock protein family A (Hsp70) member 5)
- SLC2A3 (solute carrier family 2 member 3)
- ACTG1 (actin gamma 1)
- RPS24 (ribosomal protein S24)
- RPLP2 (ribosomal protein lateral stalk subunit P2)
- RPL8 (ribosomal protein L8)
- NAP1L1 (nucleosome assembly protein 1 like 1)
- ARL6IP1 (ARL6 interacting reticulophagy regulator 1)
- TPI1 (triosephosphate isomerase 1)
- RPL31 (ribosomal protein L31)
- TEAD1 (TEA domain transcription factor 1)
- HSPB1 (heat shock protein family B (small) member 1)
- RPL36 (ribosomal protein L36)
- RACK1 (receptor for activated C kinase 1)
- LOC112694756 (uncharaterized LOC112694756)
- RPL11 (ribosomal protein L11)
- RPS21 (ribosomal protein S21)
- RPL28 (ribosomal protein L28)
- RPS16 (ribosomal protein S16)
- EDN1 (endothelin 1)
- HSPD1 (heat shock protein family D (Hsp60) member 1)
- ZSWIM6 (zinc finger SWIM-type containing 6)
- GNAS (GNAS complex locus)
- RPL37 (ribosomal protein L37)
- RPS12 (ribosomal protein S12)
- RPL37A (ribosomal protein L37a)
- KPNB1 (karyopherin subunit beta 1)
- ZBTB20 (zinc finger and BTB domain containing 20)
- RPL38 (ribosomal protein L38)
- SLC38A1 (solute carrier family 38 member 1)
- ATP5F1B (ATP synthase F1 subunit beta)
- RPS14 (ribosomal protein S14)
- RPL9 (ribosomal protein L9)
- ALDH1A1 (aldehyde dehydrogenase 1 family member A1)
- RPS29 (ribosomal protein S29)
- RPL27A (ribosomal protein L27a)
- RPS5 (ribosomal protein S5)
- TAF1D (TATA-box binding protein associated factor, RNA polymerase I subunit D)
- RPS13 (ribosomal protein S13)
- YBX3 (Y-box binding protein 3)
- PFN1 (profilin 1)
- SLC7A11 (solute carrier family 7 member 11)
- NACA (nascent polypeptide associated complex subunit alpha)
- RPLP0 (ribosomal protein lateral stalk subunit P0)
- RPS15 (ribosomal protein S15)
- NUCKS1 (nuclear casein kinase and cyclin dependent kinase substrate 1)
- DLC1 (DLC1 Rho GTPase activating protein)
- NFAT5 (nuclear factor of activated T cells 5)
- EIF2S2 (eukaryotic translation initiation factor 2 subunit beta)
- NME2 (NME/NM23 nucleoside diphosphate kinase 2)
- RPL5 (ribosomal protein L5)
- SEMA3A (semaphorin 3A)
- RPS27 (ribosomal protein S27)
- CDK6 (cyclin dependent kinase 6)
- RPS4X (ribosomal protein S4 X-linked)
- CLDN1 (claudin 1)
- KLF6 (KLF transcription factor 6)
- RPS23 (ribosomal protein S23)
- CAVIN1 (caveolae associated protein 1)
- RPL32 (ribosomal protein L32)
- CALM2 (calmodulin 2)
- SEC62 (SEC62 preprotein translocation factor)
- DDX5 (DEAD-box helicase 5)
- TUBB4B (tubulin beta 4B class IVb)
- RPL13A (ribosomal protein L13a)
- GCG (glucagon)
- CCNI (cyclin I)
- RPL7 (ribosomal protein L7)
- RAD21 (RAD21 cohesin complex component)
- VDAC1 (voltage dependent anion channel 1)
